# SLC35C2

Organism: Homo sapiens
Source: CM4AI KOLF21J CRISPRi Gene Perturbation Atlas, Harmonizome

Up-regulated genes (179):
BMAL2, CCDC9B, VSX2, MORC1, TPRX1, PKIB, DNAJC9, CTSF, PRSS55, ACKR1, CLDN9, CFAP299, COXFA4L3, TM4SF20, SPINT3, ZNF281, OR2T8, PSG8, DCT, SERINC4, SRGAP1, TNFSF15, EBLN1, CD200, SERPINB3,
SPINK2, MYOM2, STX1A, PCDHB11, LYZ, PER2, RAB6C, WFDC10A, FBXO40, CEP104, PIWIL3, DPY19L2, MTPAP, CYP26B1, CYP4B1, ABCA8, RHOJ, SYNGR4, NCF1, FIBIN, PTGIR, LY6S, H2BC1, BPIFB1, KRT16,
RFX1, HES5, CYP2W1, IL17B, SPI1, IL5, ANXA6, BPIFB2, S100P, MAN1A1, GPR52, OR2A1, FCGR2B, SKI, TCP11X1, OTUD6A, NAA11, MAGED4, OIT3, C11orf91, IFNK, PKN2, SLN, HCRTR2, CASP4,
ZNF704, CXorf65, NCKAP1L, CD14, CFAP276, SLC39A12, PYHIN1, AADAT, PNKP, PAX3, ADGRG7, LDHC, XKRX, DNAJC22, SNX25, CLXN, GPX5, FABP1, CXorf58, H3C14, CDKN2A, TM4SF1, OR13A1, SPATA46, TG,
NR1H4, SPATA31H1, OXGR1, GDF9, GDPD3, UGT1A7, LPP, ZEB2, CCR3, FUT5, TTLL5, PRELP, DNAH5, LOC124901449, HSH2D, LTF, MAPK11, SLC6A20, DNAAF19, APOBEC3A, DEFB135, PDILT, C1orf141, SULT2A1, P2RX2,
AGR3, CAP2, TMEM40, MYEOV, LRRC24, COL14A1, IHO1, CAVIN4, TM4SF5, CNTN6, UMODL1, SKOR1, SLC67A2, OC90, KRT15, CLEC5A, CCNF, MS4A12, OR52P1, GAS2L2, KLLN, OR2B3, SPEM1, SPDEF, ENTHD1,
IL12B, CORO6, MASP1, DBF4B, ELOVL3, NAXD, MBL2, CREB3L3, CNGB1, BCL2A1, MPDZ, ZNF540, CHRD, OR56B2, CCN1, DLK2, TUSC3, CLCNKA, FOXP3, PCDHGB5, RHAG, CLEC3B, SMIM5, KCNK5, SERPINI2,
AQP7B, OCSTAMP, GNG11, GTF3C6
